Gene set: phthalic-anhydride
Species: Homo sapiens
Database: Harmonizome dataset LINCS L1000 CMAP Chemical Perturbation Consensus Signatures
Set type: small molecule perturbation
Association: gene-small molecule associations by differential expression of gene following small molecule perturbation
Measurement: gene expression by L1000 assay

Increased expression (3):
CASP10, CD40, USP6NL

Decreased expression (2):
- NFATC4 (nuclear factor of activated T cells 4)
- ABCC5 (ATP binding cassette subfamily C member 5)
